# APOBEC3B

Organism: Homo sapiens
Source: Harmonizome dataset LINCS L1000 CMAP CRISPR Knockout Consensus Signatures
Set type: gene perturbation
Association: gene-gene associations by differential expression of gene A following perturbation of gene B
Measurement: gene expression by L1000 assay

apolipoprotein B mRNA editing enzyme, catalytic polypeptide-like 3B. This gene is a member of the cytidine deaminase gene family. It is one of seven related genes or pseudogenes found in a cluster, thought to result from gene duplication, on chromosome 22. Members of the cluster encode proteins that are structurally and functionally related to the C to U RNA-editing cytidine deaminase APOBEC1. It is thought that the proteins may be RNA editing enzymes and have roles in growth or cell cycle control. A hybrid gene results from the deletion of approximately 29.5 kb of sequence between this gene, APOBEC3B, and the adjacent gene APOBEC3A. The breakpoints of the deletion are within the two genes, so the deletion allele is predicted to have the promoter and coding region of APOBEC3A, but the 3' UTR of APOBEC3B. Two transcript variants encoding different isoforms have been found for this gene. [provided by RefSeq, Jul 2012] (NCBI Entrez Gene Database, 9582)

Increased expression (250):
CA2, AQP3, CXCL14, KRT5, FABP5, S100A2, KRT17, DNAJA3, GPM6B, CHP1, S100A7, PTPRZ1, NES, TFPI, LAMP3, DAXX, LSM5, HEY1, LCP1, GRB7, SPRR1B, KRT14, TYRP1, STOM, CHN1,
TMEM45A, XPO7, BTG3, RCN2, PLK1, PI3, PRDX2, KRT1, PDE4B, HSPD1, FABP7, UBE2E3, BEX3, RPA3, SET, SPINK5, EXOC5, NUDT21, RNF167, A2M, TRIM29, CALML3, KRT6A, SKP1, LY6D,
SDC2, SERPINB4, HSPA8, HAT1, TFRC, TAF9B, SPRR1A, MXI1, GNA13, ATG5, PSMD10, SLC25A15, AK4, PKIA, RGCC, EDNRB, PGAM1, HINT1, CD40, KRT6B, EIF2S3, PDIA3, CXADR, SYNM, SLC16A1,
TPBG, CTSC, GPM6A, TAGLN2, MARCKS, KRT16, ACAT2, GGH, RNASEH2A, DEFB1, NSG1, OIP5, LGALS13, LMAN1, LYPD3, MAB21L2, TSPAN3, PNO1, ANXA3, TPM4, ATAD2, TUBB2B, LAGE3, SERPINB5, TOX,
MCL1, CCNA2, CHEK1, DSG1, PLAT, THBD, PAICS, CRABP1, HSP90AA1, HSPA13, SCRG1, GEMIN2, SLC35G2, LAPTM4B, UQCRC2, EGLN3, EIF2S1, ZNF395, DMAC2L, MAT2B, MCAM, CX3CL1, DEPDC1, REEP5, SLC22A4,
FRZB, TFDP1, ITGA6, DAZAP2, NAB1, CCL14, MYBPC1, EDN3, KLF3, SPRR2B, PEX2, XRCC4, RPN2, DOK5, BCAT1, FABP1, DCTN4, CDC42, MRPL39, LYPLA1, RBMS1, MNAT1, AMZ2, CALML5, WDR76,
GLO1, MOCS2, SERPINB3, FCGBP, PCSK6, ANOS1, GATM, TNC, DLEU1, ASAP1, NIBAN1, CHRNA5, CXCL6, JPT1, HACD3, FABP4, PRIM1, PRKD3, CRABP2, PRIM2, TOMM20, MMP10, DCTPP1, RPRD1A, CCT5,
SUB1, MMP12, MRPL36, CXCR4, PPBP, C9orf40, BAMBI, NFATC3, APOO, HYAL1, EXOSC8, PIGP, PPA1, S100A10, ANXA1, KLHL7, NDUFB5, PSAT1, PLP1, GART, HSPE1, RAB21, COL3A1, MRPL19, POLE2,
CANX, MCTS1, SEC14L1, SFN, GJA1, ENSA, ALPL, HSD11B2, ADK, LRRN3, SPRR3, FGFR2, ARID4A, HAL, ZWILCH, CETN3, DSG3, FGFR3, ATRAID, CH25H, KARS1, LANCL1, IL13RA2, SELENOP, IMPDH2,
CDKN1B, IFRD2, F3, CLC, ADORA2B, SRSF1, TAL1, OSGEPL1, MTHFD1, IL17RB, DIO2, ALDOA, CLDND1, KRT13, PKP1, ERGIC3, SPARCL1, TNFSF10, PLGRKT, RDX, NXT2, MRPS18B, DSC2, GTF2E1, CSRP3

Decreased expression (248):
SFRP4, NID2, APOD, MAP7, ALDH1A1, LCN2, AGR2, LEF1, TPSAB1, SPOCK1, QPCT, DEPTOR, AMIGO2, AEBP1, PTK2B, PCP4, MYB, CEL, FIS1, ESR1, PLXNC1, PDGFRL, TFF3, IGFBP6, CYP1B1,
INHBA, EML3, OSR2, KRT19, SCGB1D2, SYNE1, DCN, MMP7, ACADVL, OPN3, KIAA0930, RPS4Y1, CYBA, CTBP2, CTSZ, SNAP25, TPD52L1, COMP, KYNU, MFAP5, MICAL1, LGR5, NOTCH2, NT5E, ALDH2,
NOTCH2NLA, XYLT1, TFF1, ACSL1, SCGB2A1, MLPH, TTC39A, IGFBP5, FUCA1, MAGED1, H2BC12, CUX1, BIK, TMEM158, PLAAT4, VTCN1, LSR, IPO13, CD9, MICAL2, TESC, PHLDA2, CDC34, FBLN1, COL10A1,
ASRGL1, SRPX, ADAM9, IKZF1, PLXNB2, CLU, SERPINE2, CAPN1, EFHD2, NAV3, LOXL1, MPRIP, COL16A1, KDM5D, RAP1GAP2, TRPM4, JAG1, ABCC5, GAS6, LTBP2, EPHX1, GNA11, EFNB2, MYO6, SULF1,
CPB1, BAZ2B, UBE2L6, SCG5, TFPI2, LBH, KANK1, LRRC15, SH3TC1, ASPN, CLDN3, S100A4, SYT1, CLDN4, GATA6, LTF, MGP, PDZRN3, ELN, NEO1, CILP, KCNE4, DGKZ, P4HTM, IRS1,
VCAN, ZKSCAN1, EIF4G3, SPAG1, BTG2, GUSBP3, CYBB, BCR, ATP8A1, GALC, VAV3, IGF2R, PHACTR2, KMT5B, VAMP1, SLC26A2, LAMB1, THBS2, SERINC5, FAAH, SYNE3, PLAAT3, BSCL2, CRISP3, KDM5A,
SMYD3, RBPMS, CEACAM5, LDOC1, SMAD7, ADCY1, PROM1, EPCAM, MUC1, SLC1A1, DDAH1, HOXC6, OLFM4, DPYSL2, RBM47, NISCH, COL5A2, C3orf52, ANGPTL4, BLNK, USP3, UGDH, NXN, SMURF2, TIMP3,
VPS13C, S100A11, RNF43, H1-0, INPPL1, PHYH, TM7SF2, C2CD2, SSH1, ANKRD36, TXNRD1, SPATA20, PFKM, AKR1C2, TOP2B, APLP2, STK38, KLHL24, NRCAM, CRISPLD2, UBXN6, MAGEB2, TGFBI, LAT2, NEAT1,
MLXIP, MSMB, CLCN7, AKR1C1, AMH, ALDH3A2, MXD4, DCLK1, PTP4A3, SLC46A3, SLC35D1, CD37, FAM111A, TCF4, CLEC11A, PSAP, PLXND1, KIAA0513, PRKCZ, SNRNP70, CD38, INPP4B, TRIO, RERE, DNAJB2,
PPFIA1, PXN, CLIP2, MYO10, NBPF10, DPP4, MED13, AXL, AKR1C3, HEBP2, TRRAP, NPC2, AZGP1, AK1, NUMA1, SERPINF1, PDE9A, PLEKHM1, BHLHE41, CST3, CD81, ATP8B1, MAP3K5

Link: https://ncbi.nlm.nih.gov/gene/9582
